BRD-K83151319_-666_A375_6.0_h_10.0_um
Homo sapiens, Harmonizome dataset LINCS L1000 CMAP Signatures of Differentially Expressed Genes for Small Molecules

Set type: small molecule perturbation
Association: gene-small molecule associations by differential expression of gene following small molecule perturbation
Measurement: gene expression by L1000 assay

Increased expression (48):
- 1060P11.3
- ABHD4 (abhydrolase domain containing 4, N-acyl phospholipase B)
- AHCYL1 (adenosylhomocysteinase like 1)
- AKR1B1 (aldo-keto reductase family 1 member B)
- AKR1C1 (aldo-keto reductase family 1 member C1)
- AKR1C2 (aldo-keto reductase family 1 member C2)
- ANKRD10 (ankyrin repeat domain 10)
- BASP1 (brain abundant membrane attached signal protein 1)
- C1S (complement C1s)
- CCL18 (C-C motif chemokine ligand 18)
- CEACAM6 (CEA cell adhesion molecule 6)
- CHI3L2 (chitinase 3 like 2)
- CLU (clusterin)
- COL3A1 (collagen type III alpha 1 chain)
- CTSL (cathepsin L)
- CXCL13 (C-X-C motif chemokine ligand 13)
- DRC9 (dynein regulatory complex subunit 9)
- DUSP1 (dual specificity phosphatase 1)
- DUSP4 (dual specificity phosphatase 4)
- EIF1AY (eukaryotic translation initiation factor 1A Y-linked)
- ELAVL1 (ELAV like RNA binding protein 1)
- FTH1 (ferritin heavy chain 1)
- GCLC (glutamate-cysteine ligase catalytic subunit)
- GCLM (glutamate-cysteine ligase modifier subunit)
- GFPT2 (glutamine--fructose-6-phosphate transaminase 2)
- GRIA2 (glutamate ionotropic receptor AMPA type subunit 2)
- HMOX1 (heme oxygenase 1)
- HSPB8 (heat shock protein family B (small) member 8)
- KEAP1 (kelch like ECH associated protein 1)
- LY6D (lymphocyte antigen 6 family member D)
- MAFB (MAF bZIP transcription factor B)
- MAN2B1 (mannosidase alpha class 2B member 1)
- MAP1B (microtubule associated protein 1B)
- ME1 (malic enzyme 1)
- MLLT11 (MLLT11 transcription factor 7 cofactor)
- MUC4 (mucin 4, cell surface associated)
- NAMPT (nicotinamide phosphoribosyltransferase)
- PDLIM5 (PDZ and LIM domain 5)
- PGD (phosphogluconate dehydrogenase)
- PMP22 (peripheral myelin protein 22)
- POPDC3 (popeye domain cAMP effector 3)
- PRDX1 (peroxiredoxin 1)
- RGS2 (regulator of G protein signaling 2)
- S100A7 (S100 calcium binding protein A7)
- SLC7A11 (solute carrier family 7 member 11)
- TXNRD1 (thioredoxin reductase 1)
- UBL3 (ubiquitin like 3)
- ZEB2 (zinc finger E-box binding homeobox 2)

Decreased expression (38):
UGCG, SST, LAMP5, F11R, CCN2, DNAJC15, KRT18, TXNIP, XIST, ACSL3, LYZ, CLIC5, RAPGEF5, TOP2A, ADGRG6, CCND2, WFDC1, FABP7, LXN, ARHGDIB, SORL1, VAMP8, RGCC, LPAR6, DKK3,
SDC1, PEG10, RNF128, CDC42EP3, SDC2, PROM1, MECOM, SPOCK2, TIPARP, KCNJ16, ALB, GATM, KRT8
